OSU-03012
Homo sapiens, Enrichr library Proteomics Drug Atlas 2023

Set type: proteins whose abundance changes after treatment with a compound
Resource: https://www.nature.com/articles/s41587-022-01539-0

Up-regulated or higher (142):
SULF2, HYPK, GLUL, LAMB2, GPSM1, TGFBR3, EPS8L2, ARVCF, PSTPIP2, DPY30, KYAT1, TMEM184A, CAV2, GEM, CCND3, ADGRG1, NF1, PPM1D, ZBTB38, SYN2, CMBL, FBXL15, TP53, RNF111, DGKA,
ANKRD2, ATF3, POLH, S100A4, B3GNT3, DNAJB5, ATP6V1F, NGFR, BOLA1, TINAGL1, ACY1, TPM1, EPB41L5, DDB2, SERPINB5, S100A11, TNFRSF10B, GALNT5, SESN1, PLD6, CBR1, JUN, SUMO2, CCNE1, KMT2B,
SLC5A3, QTMAN, SLC6A17, ABCC5, WNT10B, FDXR, ADAMTS7, SARDH, MYBPC1, GJB3, RINL, FHL2, ABTB2, TP73, CCNDBP1, TNFSF9, TACSTD2, FOXM1, ALS2CL, ITPKB, UGCG, SLC12A4, GDF15, METTL8, GGT1,
TP53I3, TLR3, RRN3, RILPL2, PRX, ABCB6, SYBU, IGFBP6, PLEKHH2, CSTB, BAX, ARG2, PLIN2, WDR47, APOBEC3C, CCND1, PICK1, TNFRSF6B, FGFBP1, CHKB, SMTN, ZBTB5, POMGNT1, ZBTB41, CIC,
TMC6, FAM219A, CPA4, MPC2, TAP1, EPN3, LAMB3, NR4A2, ANLN, COA4, SFN, DCP1B, DENND4A, MDM2, MATR3, TACC3, LAMC2, SLC27A3, SAC3D1, PHLDA3, PDLIM3, TRAK2, S100A6, E2F7, TCP11L1,
STAT3, FAS, NTPCR, RAET1G, CDKN1A, SLC16A3, SLC30A6, TIGAR, TROAP, ITPKA, RRM2B, BANF1, TMEM40, HOXB4, PLEKHA3, IKBIP, COQ8A

Down-regulated or lower (142):
ABCA13, AKIRIN2, AMD1, AP5Z1, ARHGEF39, ATF6B, AZGP1, AZIN1, BDP1, BMS1, CA3, CBX6, CBX7, CCDC137, CCDC170, CCDC59, CDC25B, CDC6, CDCA7, CDT1, CEP57, CNTRL, CXXC5, DCAF13, DDX24,
DDX27, DDX49, DDX52, DDX54, DDX56, DNAH2, DNTTIP2, DUSP6, E2F1, E2F2, E2F8, EBNA1BP2, EREG, EXO1, FAM111A, FAM120C, FAR1, FBXO5, FCF1, FGF19, FYTTD1, G2E3, GLT8D1, GNL2, GNL3,
GSTM5, GUCD1, H1-2, H1-5, HERPUD1, HOXA7, IER5L, ING2, INPP5J, KMT5A, LRP11, LRRFIP1, LTV1, MAF1, MCL1, MCM10, MID1IP1, MLF1, MMADHC, MT2A, MTHFD2L, NES, NFE2L2, NIFK, NOL7,
NOP16, NOP53, NSA2, ODC1, ORC1, PDCD11, PDE4B, PER2, PLK4, PNO1, POLR1D, PSRC1, PUM3, RASSF1, RBM19, RFXAP, RGS3, RHOBTB3, RIOK2, RIOK3, RNF145, RPF1, RPL22L1, RPL7L1, RPP21,
RPS19BP1, RRP36, RSL1D1, SCD, SEMG1, SLC38A2, SLC7A1, SLC7A11, SMAD3, SMIM19, SREBF1, SRFBP1, SURF6, TIGD5, TOP1MT, TOPORS, TOR4A, TPGS2, TSPYL1, UTP11, UTP14A, UTP18, UTP20, UTP6, WDR46,
WDR74, WSB1, WWC3, ZC3H3, ZCCHC9, ZKSCAN2, ZNF142, ZNF184, ZNF367, ZNF428, ZNF518A, ZNF557, ZNF580, ZNF581, ZNF664, ZNF711, ZNF770
